Set: P2RY8 knockdown 96h HCC515
Species: Homo sapiens
Database: Enrichr library L1000 Kinase and GPCR Perturbations
Set type: genes differentially expressed after knockdown, knockout, mutation or overexpression of the named gene
Resource: https://clue.io/

Up-regulated or higher (300):
AAGAB, ABRAXAS2, ACACA, ACAT2, ACKR5, ACSL4, ADGRA3, ADGRF5, ADISSP, ADK, AGFG2, AIFM1, AKR1C4, ALDH6A1, ANOS1, ARHGAP17, ASIC3, ASTE1, ATP13A2, BBX, BCL9, BID, BMS1, C2CD2L, CA5A,
CACNG1, CADM4, CANT1, CASP10, CASQ2, CCDC28A, CCDC7, CCL22, CCL27, CCND1, CD36, CDC14B, CDR2, CDSN, CEP131, CIZ1, CLEC16A, CLIC2, CLXN, CNGB3, COL4A3, COPE, COPS4, COX17, CPEB3,
CPT2, CRYGB, CST5, CST8, CTAGE1, CTF1, CTSA, CUL5, CXXC1, CYBC1, CYTH3, DAPK1, DEF8, DHX16, DLL3, DMC1, DNAJC24, DNPEP, DPY19L1P1, DUSP14, EBF2, EBP, EEF1G, EGOT, ELAVL2,
ELK1, ELMO1, ELMO2, EMD, EML3, EPHB6, EPPIN, ESPL1, ESRRB, ETFB, FAM106A, FAM110D, FAM32A, FAM53B, FBXO22, FDXR, FGF13, FGF6, FKBP9, FKBPL, FXYD7, GABRA2, GABRR2, GDF5, GGA2,
GLUD1, GNL3LP1, GOLGA2P5, GOLIM4, GPATCH3, GPATCH8, GPR45, GPRIN2, GRM8, GTF2H4, GUCY1A2, H2AC4, H2BC5, H2BC7, HAUS5, HBBP1, HDAC9, HERC4, HHLA2, HIKESHI, HMGCS1, HOXA1, HPS6, HRC, HRH3,
HSPB1, HTR1D, ID2, IFNA6, IFNB1, IGF2R, IGH, IL21R, INHA, INTS12, INTS7, ITSN1, JRK, KCNA4, KLHL12, KMT2A, KRTAP4-7, LARP7, LCE2B, LDLRAD4, LGALS2, LIAS, LOC100294145, LOC100506168, LOC51145,
LRP5, LSR, LYZL6, MAGED1, MAGED2, MAIP1, MAK16, MAN2A2, MED15, MIA2, MIR600HG, MTA1, MVK, MXRA8, MYH15, NADSYN1, NAGK, NCLN, NCOA6, NECTIN3, NEMP1, NHLRC2, NKAPD1, NKIRAS2, NKX3-2,
NPHS1, NPLOC4, NPM1, NR6A1, NSUN5, NSUN7, NTRK3, NUP214, OGA, OPRM1, OXLD1, PADI1, PCBD1, PDLIM5, PEMT, PEX12, PHKA1, PHLPP2, PIEZO1, PIK3R3, PKM, PKMYT1, PLCB2, PMPCA, POLD1,
POLDIP2, PPP4R1, PPT2, PPY, PRDM10, PRMT2, PSG11, PSG4, PSMD4, PSORS1C2, PTBP2, RAB11FIP3, RAD21L1, RALBP1, RAP1GAP, RARB, RASGRP1, RASGRP2, RBM22, REN, RNF8, RPH3AL, RPL23AP32, RPL9, RPLP0,
RPS17, RPS23, RPS3, S1PR1, SARAF, SDC1, SELL, SETD1A, SF3B4, SGK2, SGSM2, SHMT1, SIK3, SIN3B, SLC27A5, SLC30A10, SLC46A3, SMG6, SMIM2, SNAPC2, SPP2, SRSF1, SS18, STAG3L1, STAT5A,
SUGP1, SULT2B1, SUOX, SYDE1, SYNE1, SYNGR3, SYT2, TAAR3P, TADA3, TBC1D12, TBC1D19, TBC1D8B, TBX2, TCP11L1, TEX13B, TFDP3, TGM4, THAP9, TIMM23, TMCO6, TMEM131, TMEM39A, TMEM74B, TNNT2, TPP2,
TRADD, TRIM38, TRIM58, TRIP6, TRPC7, TTLL3, UBAC1, UCP1, UCP2, UFSP2, USO1, UST, VPS13C, WASF1, WDFY3, WDR45, WDR6, ZBTB20, ZBTB48, ZIC4, ZNF200, ZNF211, ZNF280B, ZNF410, ZNF821

Down-regulated or lower (300):
AANAT ABCD2 ACAP2 ACTR1A ADAM3A ADARB2 ADCY1 ADGRL3 ADRA1D AFDN AGBL3 AGPAT2 AKAP6 AKT3 ALX4 ANKRD6 ANTKMT ANXA10 AOC2 AP3B2 AP5S1 ARR3 ARSB ATF6 ATP12A
ATP2B3 ATP8B3 AVP AVPR2 BCL2L10 BMP8A BTN2A3P C21orf91 C9orf40 CABP1 CABP2 CACNA1E CACNA1F CAMK4 CAPN2 CATR1 CBLN1 CBX7 CCDC134 CCDC186 CCR9 CCS CCT5 CDC42EP2 CFAP46
CHMP5 CHRM4 CHRNA4 CHRNB2 CHRNB4 CLCNKB CLPP CNGB1 CNTN2 CRYBA2 CRYBA4 CSNK1G1 DCTN2 DDX25 DELEC1 DIP2A DMRT1 DOC2B DOT1L DRD3 DRICH1 DSCC1 DTX3 DZIP1 EDEM3
EEF1AKMT2 EIF2B2 EPB41 ERC2-IT1 ESPN ETV3 ETV4 FAAH FAIM FAM184A FGF18 FOXA2 FOXRED2 FSCN2 GCGR GCM2 GFI1B GJA3 GLRX3 GPR22 GPR25 GPR68 GRIP1 GRK1 GRM1
GTF2E2 GUF1 GZMA H2BC11 H3C1 H4C7 H4C8 HACD3 HCG4 HCRTR1 HES2 HEYL HIPK1 HNRNPAB HOXD9 HS3ST1 HS3ST3B1 HS6ST1 HSD17B1 HSPA4 IER2 IFNA2 IFNA8 IL17RC ITGB1
KANSL1L KANSL3 KCNAB3 KIAA0408 KIF1A KIF25 KLHDC2 KMT2D KRT37 KRT85 LINC00328 LLPH LMAN1L LNPEP LOC100130741 LOC100506571 LOC1720 LOC220077 LOC440792 LOC57399 LRIT1 LSAMP LTBP4 LUC7L2 MACO1
MAGEC3 MAGI1 MAML1 MAPK14 MATN4 MBOAT7 MCM6 MFSD11 MLLT1 MOSPD3 MRM1 MTSS2 MYCN MYRF NDST3 NECTIN1 NFATC2IP NGRN NKX2-1 NKX2-5 NMUR1 NR2F6 NRCAM NTN3 NTNG1
OPRD1 OR2F2 OR2W1 OR7E19P OSM OSTM1 PADI4 PAPOLB PAPPA2 PAQR4 PCDHB11 PDE12 PDE6C PDE6G PDE6H PDIA5 PDX1 PEX10 PEX16 PHF24 PHKG1 PHKG2 PHLDA3 PKD2L1 PLEKHH3
PLTP PNO1 POLL POM121L2 POU3F3 POU4F3 PPIAL4A PPP1R37 PPY2P PRB3 PRKY PRPH2 PRR34 PTTG2 PVT1 PXN PYY R3HCC1L RAB35 RAB3GAP1 RAB9BP1 RABIF RARS1 RASA2 RASA3
RBBP9 RBL2 RBM12B-AS1 RCL1 RFPL1 RFX1 RFX3 RNF17 RPL26 RRN3 RUNX1 SEC14L4 SEC14L5 SEMA3D SLC25A42 SLC35E2A SLC35G2 SLC39A8 SLC4A10 SLC6A9 SLC7A11 SMG7-AS1 SOX1 SOX14 SP1
SPACA1 SPTLC2 STK4 SUV39H2 SYCE1L TACR3 TBCE TBX4 TEF TFCP2 TGFA TGFB2 TGOLN2 THBD TIGAR TMED7 TNNI2 TNNI3K TNP2 TOP3A TOX TPH1 TRAIP TRIM46 TSSK1B
TTR UBE2L3 UPK3A USH2A VAC14 VPS26C VPS45 WNT3 XIAP XRCC4 YARS2 YIPF6 ZBTB33 ZFP2 ZFP37 ZNF253 ZNF335 ZNF407 ZNF440 ZNF471 ZNF492 ZNF549 ZNF749 ZNF780B ZPR1P1
